Organism: Homo sapiens
Source: Enrichr library LINCS L1000 Chem Pert
Set type: genes differentially expressed after treatment with a drug or compound
Resource: https://clue.io/

Up-regulated or higher (18):
- ADCK2 (aarF domain containing kinase 2)
- ADH5 (alcohol dehydrogenase 5 (class III), chi polypeptide)
- ARHGAP35 (Rho GTPase activating protein 35)
- BIRC5 (baculoviral IAP repeat containing 5)
- CEP104 (centrosomal protein 104)
- CTBP2 (C-terminal binding protein 2)
- IGF2BP2 (insulin like growth factor 2 mRNA binding protein 2)
- ITGB3 (integrin subunit beta 3)
- PATJ (PATJ crumbs cell polarity complex component)
- POU3F2 (POU class 3 homeobox 2)
- PPP6R1 (protein phosphatase 6 regulatory subunit 1)
- PTMA (prothymosin alpha)
- SIGLEC8 (sialic acid binding Ig like lectin 8)
- SPICE1 (spindle and centriole associated protein 1)
- ULK2 (unc-51 like autophagy activating kinase 2)
- ZSCAN5A (zinc finger and SCAN domain containing 5A)
- ZSWIM1 (zinc finger SWIM-type containing 1)
- ZWINT (ZW10 interacting kinetochore protein)

Down-regulated or lower (39):
ACRV1, ADM, ADRB2, ADSS2, ARID4B, ASB4, ATP2B1, BTBD3, CASP2, CCDC81, CD7, CEP135, CHN2, CNOT4, COLGALT2, CREBL2, CXCR3, DRD1, DUSP3, EBF2, ETF1, EXOC6B, FUBP1, GBE1, GDF10,
GRM2, HMGCR, JPT2, LPAR2, LSR, MAMLD1, MAPKAPK5, NALF2, NPEPL1, OPLAH, PGRMC1, TMCO1, UFM1, WASHC4

Gene set: CPD001 MCF7 6H-dequalinium dichloride-10.0
